Gene set: Runx2-Mediated Survival P53 Defective GSE77352 1
Species: Homo sapiens
Database: Enrichr library RNAseq Automatic GEO Signatures Human
Study: GSE77352
Set type: genes differentially expressed between conditions of a GEO RNA-seq study

Up-regulated or higher (250):
ABCC2, ABI2, AC105052.1, ACBD5, ADAM8, AGO3, ALX3, ALX4, AMZ2, AMZ2P1, ANAPC2, ANKRD12, ANKRD29, ANKRD52, AQP11, ARHGAP26, ARID3A, ARL1, ARMC9, ASIC4, ATG4D, ATL3, ATP6V0A1, ATXN10, B4GALT4,
BAD, BAZ2A, BBS2, BDKRB1, BEGAIN, BLTP1, BLVRB, CC2D1B, CCDC121, CCDC191, CCDC40, CCDC68, CCDC71L, CCDC74B, CCND3, CCNI, CDHR5, CIB2, CISH, CLIP1, CMC4, CMTM4, CREB3L2, CROCCP3, CROT,
CTNNBIP1, CUL7, CUTA, DAGLA, DBP, DCAF7, DCLK1, DDA1, DDI2, DDX60, DECR2, DENND6B, DHDDS, DMAC2, DNAJC6, DNMT3A, DUS1L, DUSP23, DYNLL2, DYNLRB1, DZIP1, EFCAB7, EIF2AK2, ELK3, EMC2,
ENPP4, EVI5L, EXPH5, FBXO44, FBXW9, FCF1P2, FCSK, FER1L4, FGF2, FHIP1A, FOXK1, FRA10AC1, FRMD6, GBA2, GINS3, GM2A, GRK2, H1-2, HDAC4, HIGD2A, HINT3, HIPK3, HOMEZ, HS1BP3, HSD17B10,
HTT, HYAL1, HYCC2, HYI, HYPK, IL6R, ISG15, ITSN2, KATNAL1, KCNJ14, KIAA1671, KLHL15, KLHL28, KLRC3, KMT2C, KRT75, LAGE3, LAMA2, LIX1L, LPCAT1, MAP2K4, MAPRE3, MARCHF2, MATCAP2, MED19,
MINK1, MKNK2, MRPL34, MRPS23, NBEA, NBPF20, NELFA, NIPSNAP3A, NQO1, NUDT19, PALS1, PARP10, PCDHGA12, PCDHGB8P, PCDHGC3, PDHX, PDIK1L, PEX39, PGAP1, PHF1, PIDD1, PIK3R4, PIP4P2, PITPNM2, PKD1,
PKN1, PLEKHH2, PPARG, PRX, PTPN9, RAB11FIP2, RAB27B, RALGPS1, RARA, RASA4, RASA4B, RASA4CP, RASA4DP, RBM24, RBMS1, REXO1, RHBDL1, RIMOC1, RP11-20I23.1, RP11-287D1.3, RP11-2C24.9, RP11-383J24.2, RP11-514P8.6, RP11-526D8.11, RP11-598D12.4,
RP11-724O16.1, RP4-816N1.8, RPIA, RUBCN, SAMD10, SAMD8, SBF1, SCARB2, SCOC, SDE2, SEC22C, SECISBP2L, SH3GLB1, SIM1, SLC12A5, SLC22A5, SLC25A12, SLC48A1, SLC67A1, SMARCAL1, SMIM26, SMPD1, SNRNP27, SPATA4, SPEG,
SPINT2, SPR, STARD9, STIMATE, STING1, STK11IP, TACC2, TATDN2P2, TBC1D17, TBCCD1, TENT5B, TIPRL, TLCD4, TMED4, TMEM134, TMEM164, TMEM170B, TMEM255B, TMEM64, TMEM68, TMEM79, TMPRSS12, TNRC18, TOLLIP, TPGS1,
TPRG1L, TTBK2, TTLL7, UBFD1, UQCR10, USF2, USP10, USP12, USP18, USP40, VANGL1, VENTXP4, VGLL4, WDFY3, ZBTB37, ZC3HAV1L, ZFP3, ZNF264, ZNF280B, ZNF436, ZNF483, ZNF543, ZNF8, ZNF81, ZSWIM8

Down-regulated or lower (250):
ECM2, TMEM45A, HSPG2, FAM13B, HHLA1, TOPBP1, SLC25A36, YWHAH, ROR2, RDH11, TRABD2A, ZBTB2, SUSD5, CANX, ANKS1A, RPL22L1, CD99P1, NUP43, BAG2, MCM10, TUB, ATF6B, TEAD2, VWA8, NUSAP1,
TBPL1, E2F8, SH3PXD2A, GIT1, FADS1, ZWINT, OSBPL8, MLLT3, TWIST1, CSRP2, B4GALT7, CYGB, NKX6-1, RFXANK, STAC, UBE2Q1, CNPY4, DHRSX, INTS14, PPARD, CLMP, EFNB1, FNDC1, DBN1, PHACTR4,
CHML, NGFR, MED13L, FANCG, DAB2, TEX2, TMEM50A, CA5BP1, AFAP1L1, TUBB2B, GPR146, NDRG1, AC112497.1, PXDNL, CXCL1, CLK3, SIPA1L3, NR4A2, MED15, ZNF45, HYOU1, RBM18, P3H1, ZBTB7C, SLC4A11,
ELOVL6, HMGN3, ERLIN1, RYBP, MOGS, RUNX2, EPHB4, NIPAL3, ATAD2, KRT80, LAPTM4B, MGLL, TGIF2, FMNL2, ORC6, CTSC, ETHE1, LRRK1, PLXNB1, RARB, BEND5, STK32A, CD86, PPP3R1, SRPK1,
FBN2, MRAS, ADISSP, ZNF71, FRMD7, KLF12, NCOA6, BNIP3, RTL3, SYDE1, NPL, FANCI, APMAP, DLG1, GYS1, ARPP21, PROSER1, FRMD4B, TIMM10B, HSP90B1, ARHGAP19, BAG1, RAB11FIP5, CXCL8, HSPA5,
CYP26A1, HEXIM1, EPHB2, NFYA, TMC5, CRABP2, FHL2, SLC4A7, ARL10, CALR, LGALS8, DNAJB11, SUMF2, GPR176, WIPF2, HIF1A, PITPNC1, RPL12, JAG2, CDC45, CCN3, SEC31A, GADD45B, PTMA, OLFML2A,
PPIP5K2, SLC71A2, RFC3, UGGT1, EXO1, BASP1, INHBB, MYC, PHF19, TMCC3, SP6, CCDC80, NUMA1, ATP5MF-PTCD1, MICALL1, IFITM5, PLOD1, NOLC1, AFMID, PDIA6, PTDSS1, KCTD12, FAM43A, GATC, PTP4A1,
ABCC4, PID1, ZNF503, SNAI2, HMGCR, PLCD1, STX6, PTTG1IP, MAVS, SOX4, KLF4, DPM1, C2CD2L, COL1A2, PSMC3IP, SEMA3B, BNIP3L, RAP2B, NEFH, UBALD2, PIK3C2A, WDFY1, SRSF8, TSPAN7, CCNJL,
TMEM43, NCSTN, UQCRC2, AUNIP, OAS2, DNAJC14, CALB1, KCNN4, ACTR1B, HILPDA, ADCY8, COLGALT1, RANBP10, CA3, COL10A1, GPBP1L1, GPR50, UBE2Q2, NCAM1, SQLE, POLA1, CADM1, PDIA3, FABP5P7, KXD1,
IGF2R, KLF2, MAT2A, CCDC9B, FLNB, RBP4, BRMS1L, SAFB2, PAK2, GLCE, YEATS2, PICALM, ZEB2, ZDHHC9, HNRNPA0, MOCS1, TFG, NMT2, ZNF404, MXI1, NES, TCF19, MANF, PABPC1, SHROOM2
